# Acinar Identity Ptf1A 6-Day GSE86261 1

Organism: Mus musculus
Source: Enrichr library RNAseq Automatic GEO Signatures Mouse
Set type: genes differentially expressed between conditions of a GEO RNA-seq study

Up-regulated or higher (250):
5830417I10Rik, 9130230L23Rik, A1cf, AA986860, Aak1, Abca1, Abca3, Abcc2, Abcg5, Abcg8, AC149090.1, Acaa2, Acss2, Actg1, Adipor2, Ahcyl2, Akap11, Akr1c12, Akr1c14, Akr1d1, Anapc5, Ankrd50, Anpep, Arhgef4, Arrb1,
Arsk, Atl3, Atp1b1, Atp5if1, Atp8a2, Atp8b1, Azgp1, B4galt4, Babam2, Bbs1, Ca11, Ca8, Cat, Ccdc181, Cd24a, Cdip1, Cdkn1a, Cep85, Ces1d, Ces2g, Ces3a, Chd9, Chdh, Chp1, Clic6,
Clu, Cnbd2, Cpm, Ctnnd1, Cutc, Cyp2s1, Cyp3a13, Cyp4v3, Dgat2, Dnaaf9, Dpyd, Dsc2, Dsp, Dtx4, Dusp18, Dync2li1, Ech1, Ehf, Exoc6b, Fam149a, Fam234b, Fermt1, Fgl1, Fmo5, Frk,
Fuca1, Fut8, Fxyd3, G6pdx, Gabbr1, Galm, Gcc2, Gcnt3, Gde1, Gdf9, Gkn3, Glb1l2, Gm11847, Gm2a, Golim4, Golm1, Gper1, Gprc5c, Gramd1b, Gstm1, Habp2, Hacd1, Hectd1, Hmgcs1, Hook1,
Hsd17b4, Hsp90ab1, Hspa8, Hyal3, Ifi27l2b, Ift80, Igf1r, Ints6l, Iqgap1, Itgb6, Itih2, Itln1, Itm2b, Itpr2, Kbtbd8, Kcnj15, Kcnq1, Kif13b, Lpp, Lrba, Lrig1, Lrp6, Lurap1, Ly6e, Lypd6,
Lypd6b, Lysmd1, Mapre2, Pcm1, Mecom, Mest, Mfsd6, Mia2, Cblif, Miga1, Mllt3, Mlph, Mob3b, Mreg, Muc5ac, Myh10, Myl1, Myrf, Naip2, Naip6, Naxe, Ncor1, Nedd4l, Nicn1, Nipsnap1,
Nono, Nudt4, Mia, Oxa1l, Pafah2, Pamr1, Paqr5, Parva, Patj, Pcyox1, Pepf, Pgcka1, Phactr4, Phyh, Pierce2, Pik3ap1, Pik3c2a, Pik3r1, Pisd-ps1, Plekhb2, Pmm1, Ppp1r3a, Prkab2, Prss23, Ptpn13,
Pxylp1, Qars1, Ralgapa2, Ralgapb, Rgn, Ro60, RP24-77E13.10, Rsph9, Scara3, Scd2, Scpep1, Sctr, Sec16b, Secisbp2l, Sema4g, Sgms2, Spp1, Sh3bgrl3, Shroom1, Sidt1, Slc17a2, Slc17a4, Slc22a27, Slc25a32, Slc25a36,
Slc35a3, Slc35g1, Slc44a3, Slc44a4, Slc48a1, Slc9b2, Smim3, Smpd2, Snx7, Soat1, Sord, Sox9, Spaca6, Spart, St6galnac2, Stam, Styk1, Sult1c2, Syt12, Tagln2, Tank, Tes, Tfcp2l1, Tfdp2, Thbs1,
Tjp1, Tjp2, Tmc7, Tmem164, Tmem63a, Tmprss2, Tnfaip1, Tnrc6a, Tox, Tpk1, Tpm3, Trim2, Trim24, Triqk, Tspan1, Tspan3, Ttc3, Ttr, Ube2h, Ugt2a3, Vpreb3, Vsig2, Wdr35, Wipi1, Wwp1

Down-regulated or lower (250):
Parm1, Phf10, Arhgap26, Oscp1, Azin1, Sel1l, Nfatc1, Slc7a11, Orai2, Gch1, Gm13456, Dnajb11, Ctsl, Gnl3, Klk1b16, Ahcy, Sec11c, Shank1, Dhcr24, P2rx1, Dhrs3, Slc26a6, Cpa1, Serpinb1a, Ano1,
Rufy4, Slc7a3, Camk1d, Ldlrad3, Dap, Sun1, Rab27a, Creld2, Chst2, Gm6170, Atf6, Ssr1, Extl3, Gm5409, Cfap251, Me2, Gm10109, Klk1b22, Rab4a, Brca1, Odc1, Reg1, Slc30a2, Mat1a, Prpsap1,
Fetub, mt-Atp8, Smoc1, Itgb2, Gm37301, Prdx4, Plxna2, Fyn, Epb41l4b, Gjb2, Npy1r, Pde8b, Klk1b8, Tomm5, Slc1a4, Vipr1, Rims4, Sephs2, Copz2, Fgl2, Hspb8, Gm5320, Slc16a12, Tbccd1, RP24-447D19.3,
Sec61b, Cacna2d2, Atf5, Spink1, Metap2, Plk2, P4hb, Gna14, Rpl17-ps10, Iah1, Lrp4, Kcnd3, Slc6a4, Mro, Bok, Camkk1, Arl4a, Eif2b1, Tcte2, Stc2, Lin37, Psmd6, Tmed11, Mapt, Fam241a,
Lrrc32, Tuba4a, Asb8, Pnliprp2, Ptf1a, Rnase1, Lrrc7, Gm13340, Hspa5, Pdia6, Klhdc8a, Fkbp11, Dhrs7, Klk1b11, Kcnip2, Sdf2l1, Atp6v1d, Gatm, Spint1, Gamt, Ero1b, Prss1, Tead2, Dnah7b, Srsf6,
GM20390, Cldn9, Dock5, Bckdhb, H13, Ets2, Krt20, Rpl17-ps8, Galnt6, H2az1, Fuom, Bhlha15, Ptprj, Dnajb9, Msrb1, Fbxw7, Myc, Cavin2, Ube2f, Slc38a3, Pnliprp1, Pithd1, Clk4, Serpini2, Fut1,
Nfatc2, Tmem97, Paip2b, Rnf212, Entpd1, Casp9, Fam81a, Igf1, Appl2, Tnfaip8, Dbt, Pcbd1, Gfi1, Zbtb18, Arsg, Yrdc, Utp18, Itprid2, Plcxd2, Tspan5, Slc16a6, Htra2, P2ry14, Nme1, Ube2j1,
Nes, Rev1, Klk1b3, Qsox2, Rab26, Ifrd1, Cuzd1, Rnh1, Dym, Iglon5, Mknk1, Ndrg1, Uba5, Reep5, Gm10275, Gm6767, Gpr137b, Erp27, Apip, Calr, Rps3a2, Lgalsl, Cldn10, Gcdh, Surf2,
Marcks, Spcs2, Gm15772, Cyb5r1, Gpr26, Gjb1, Rpl12, Tmem248, Spmip11, Slc41a1, Manf, Lrrc59, Unc79, Cbfa2t3, Rbpjl, Plpp5, Ralgps1, Arhgdig, Cel, Cabp2, Hsd17b13, Polr3k, Ptger3, Gcnt1, Hsbp1l1,
Lcmt1, Gstp1, Tollip, Shisal1, Cnbp, Ric1, Reg3d, Nupr1, Prss2, Edem3, Suclg1, Aqp8, Gls2, Selenos, Noa1, Pde2a, Kirrel2, Ggta1, Prss3b, Gcat, Mecr, Mcfd2, Cyp39a1, Gfra1, Pus7

Study: GSE86261
